Gene set: GSE68155_3_v_2_gpr3_mouse
Species: Mus musculus (genes given as human orthologs)
Database: Harmonizome dataset RummaGEO Gene Perturbation Signatures
Description: dc lps wt bone marrow derived dendritic cells strain c57bl/6 age 8 16 weeks wildtype vs dc naiv ko bone marrow derived dendritic cells strain c57bl/6 age 8 16 weeks gpr34 / (RummaGEO, )
Study: GSE68155
Link: https://rummageo.com/term-search?q=GSE68155
Set type: gene perturbation
Association: gene-gene perturbation associations by differential expression of genes across RNA-seq samples from NCBI GEO
Measurement: gene expression by RNA-seq

Increased expression (1438):
CD300LB, ABCA5, RFC1, MCEE, TMEM37, DNAJC28, CD37, PARP2, LRP6, RASSF8, MYCBP2, DONSON, ACAD8, PNKD, EIF3E, DDX50, SNX30, SAP25, SKP2, ZBTB33, NUP210, VAT1L, ANKRD63, UVRAG, C9orf152,
LRPPRC, RNF128, SYT6, HSD17B4, OBI1, IGIP, CLCC1, RAD51D, CD2AP, FRA10AC1, SMIM24, QTRT2, SNTB2, MATN2, HDAC6, TOB2, RP2, TM6SF1, VPS13B, DMRTA2, HNRNPL, CDS2, ELAC1, TNFRSF12A, OVOL2,
GALM, KLHL9, PARPBP, CD101, DTX3, FBXL6, PNPO, TRIM37, GLTP, SLC45A4, QTGAL, POLK, MOSPD3, RPRD2, TMEM218, GGA2, IDH2, WNT11, PDE4D, CBX3, BRI3BP, MAPRE2, SESN1, ATG2A, FABP5,
IL6R, THAP3, CNOT6L, TXNIP, WDR7, CTDSP2, SLC16A7, S100A4, POLD1, KLF10, ZNF652, PTPRS, ROBO4, ZBTB14, C2orf68, TOGARAM1, TBC1D16, ECI1, JUP, RARA, CHN2, DDI2, C1GALT1, MAZ, ZNF704,
NCKAP5, PCCB, TMEM238, DNHD1, PAK1, UGGT2, ATF7IP, PPP3CA, ADAM10, QDPR, ADAM11, DNAAF3, JAML, EPB41L1, ZC3H6, HHIP, LPAR5, MYO9B, MAST3, ZMIZ2, ITGA6, ITIH1, ZMYND10, ZNF532, TCP1,
MGAT4A, MIGA1, TMC6, RPL11, ACAT1, ACOT13, INTS6L, SPINT2, NPAS4, PIGQ, C1orf21, MAP3K9, HACE1, TLR4, BCKDHA, PTPRR, RNFT1, EMILIN2, C22orf39, RASL11B, NCKAP1L, RRP12, SLC35H1, PDK2, NEURL1B,
ATOSA, NUP153, MYOM1, CLK1, MBNL1, KLHL24, B4GAT1, SMYD4, UGGT1, FUT4, PTAR1, PTS, TEC, KMT5C, MATK, NT5E, DVL2, PCMTD2, SS18L1, RHOBTB2, NMB, TNPO1, TMEM245, PXDC1, KMT2C,
SMARCA2, POGLUT3, REV3L, KCNAB2, RMND5B, H2AZ1, PTEN, WDR75, FAN1, NUDT4, RECQL, WDR41, DAPK1, USP48, TONSL, CORO2A, TIMM10B, TMED8, NDNF, CMTM4, SDHAF1, DAGLB, ZFAND6, ECH1, PRKCH,
NCBP1, PIP5K1C, CIP2A, PECR, PLP2, RREB1, IPCEF1, PYCR2, CEP250, FAM120C, MLST8, FBXO32, HELB, ORC2, TUBGCP5, RGS18, FAM43A, TMEM106B, ELP2, LIPA, PIGB, ALOX5AP, ENTPD6, NCAPD3, DNAJC15,
SLC30A5, RPS11, CCNH, TMEM181, SLC4A8, WDR90, RBBP9, BPHL, ZNF512B, HDAC8, DDX3X, SLC46A3, TTYH2, GAD1, WEE1, GPR146, JADE1, SLC9A2, IRAG2, GSN, KCTD12, TERF2, ARHGAP45, MINDY2, SCN2B,
PLEKHG2, APLP2, GPD1L, WDR47, WDR3, CENPA, HR, TTC39A, TTC3, SH3BGRL3, SCP2, IVNS1ABP, SAMD1, DNASE2, SEPTIN9, TBC1D19, AMT, RAP1GAP, USP45, FAM117B, CNPY4, UCN, NCAPD2, SH2D5, GMNN,
VARS1, MICAL3, NAAA, EIPR1, SMC3, CEBPZ, AKAP11, EPHX1, VAMP1, ZNF318, RFX7, HDGFL3, HSD17B8, ZDHHC23, GTF2I, ALMS1, CAMK1D, RTTN, ESYT2, BIN2, EZR, ATP11C, PTPRCAP, EVI5, CREG2,
ENPP1, CTNNA1, TTLL4, BACH2, AKAP9, CUX1, GLO1, ADK, TEX9, HEATR3, SLC25A30, RPL14, COMMD3, SLC35G1, COQ10A, ZBTB44, ODF2, ATAD5, ASGR2, RFX3, PPM1D, BFSP1, TIMM9, GLCE, F2RL2,
DCPS, N4BP3, YTHDF3, OXCT1, MED9, XXYLT1, RAB31, KLHL21, MAP3K10, DDB2, RRAGB, DNMBP, ACSL3, PALD1, RAMAC, FAM91A1, ATP5IF1, IKZF5, CD24, DNASE1, PRKD3, MYO18A, TBC1D5, FCHO2, TOB1,
KRR1, KLHL42, NAXE, NCBP2, TMEM82, GUSB, PHPT1, EN2, ARHGAP25, GYG1, DAP, RIF1, CACNA2D2, THADA, CALCOCO1, ABL1, SLC15A4, BCAR3, DNAJB14, AUH, DOCK1, CERS5, MTHFD1, NCOA4, SEPTIN4,
NEMP2, ABI3BP, ENTPD5, PRPS2, HTRA3, ENY2, CDKN2C, EIF2AK3, CCDC47, UGCG, VAV2, NAA60, PRKAR2A, GCNT1, ACADM, NOP16, THAP11, CERK, RAB3IL1, FNTB, CDCP1, CEP192, GAN, USP36, AGO4,
GPATCH4, CLK4, ACAP1, INTS2, FAM3C, GNPAT, PAXIP1, NPAS1, SFT2D2, DFFB, PMM1, NHERF2, CLTB, MIB1, IDH1, PPP1R9B, XRCC6, TGFBI, UTP25, DSTYK, TP53INP1, GMCL1, CBFB, ERP29, IL36R,
PMS1, SLC25A42, TBC1D10C, SLC41A3, LSMEM2, RPSA, ATG2B, HERPUD1, CHML, GPR162, ATP8B4, UNC119B, PROX2, GRK1, TMCO1, ARRB1, MCF2L, KSR2, POLI, LPCAT4, ITGAD, LIPT2-AS1, ORAI2, DUSP3, PIK3R2,
DCAF6, NDRG3, GPX4, LMBRD2, DDRGK1, DOCK9, JOSD1, NLRP10, SPATS1, E2F6, TMEM86A, TRMT13, FGFR1, ARHGEF1, FLCN, KLHL5, EHHADH, KCNIP3, PGAP6, ADGRL1, UNC13A, FBXO3, ZMAT3, PAOX, SCN4B,
STON2, ERO1B, NUDCD2, RNF13, EML5, KIAA0586, FH, LTB, ASCL4, DHRS1, ERCC6, L2HGDH, GALNT9, SDR39U1, ATF1, MEAF6, VAMP4, ZBTB26, MKNK1, NATD1, AIFM3, PCBP2, MYBBP1A, GLIPR1, CLMN,
CD300A, SYCP2, DBT, STARD10, TECPR1, GCAT, SEC24A, SELPLG, TOPBP1, AP1S2, RAG2, IFT46, SYCE2, UBL3, CCDC93, PTMA, H2AZ2, GOLGA1, ZNF692, PMAIP1, SLC1A5, BTBD1, MAGEE1, TNS3, D2HGDH,
FKBP1B, CEP170B, ROGDI, ULBP1, FAM50A, PUS1, ABHD2, PPP4R3B, FAM78A, UCK2, CDH23, LPIN1, TFDP2, USF3, CLDN1, CARNS1, ADGRL2, TGFBR2, COL6A5, SVIL, ARHGAP11A, DHDH, SYTL1, OTUD6B, REPS2,
SEC16B, UNG, FAM234B, DENND4C, ATP13A3, GPRC5C, ABCE1, TSPAN18, TEX15, B4GALT6, STXBP6, MAML3, SOX4, ADCY4, NAGA, RCC2, MARCHF3, MXD4, PRKCZ, PRPF6, CDC14A, TRMT1, BSN, CELSR3, ZNF106,
SLC27A1, ADGRG5, TARS3, DEF8, TFB2M, ZDHHC9, ANKRD10, PATZ1, KLF4, KRAS, SHPK, RETSAT, PRXL2C, MRAS, RPL5, TUT4, JCAD, ZFAND1, TDP1, SLC16A14, CLEC11A, SH3BP1, SPIRE1, IL1R2, CETN3,
SNAPC5, RAB27A, IGF1R, UBN1, NEURL1, LHPP, CLEC9A, ZW10, KCP, PDIK1L, GPX1, NPAT, E2F2, ACOX1, LONRF3, PYURF, C8A, FAM76B, MRPL42, PABPC1, FOXO4, TMEM170B, KCNE3, DYRK3, DSCAM,
ULK2, EVI2B, GXYLT1, DGKG, EEF2, ZDHHC14, SNX8, CCDC77, HEPACAM2, PHKB, SNX5, FRRS1, PCDHA6, ZNF740, SLCO5A1, ASDURF, TEF, LRBA, INPP5K, EIF4B, ESYT3, INPP5D, GDI2, DYM, ZKSCAN8,
C3orf70, PEX26, SUMO3, OXA1L, CISD2, RASSF5, ABCB10, ZDHHC8, ZBTB1, FGR, REXO2, CYREN, PTPA, STARD9, C1orf216, MEF2D, MICAL2, EIF4EBP2, TRIM7, CREM, CACNB4, FAM221B, NCOA1, MTURN, IER5L,
AHCY, TPP2, XYLT1, SLC37A2, LPAR6, GAB3, IQCE, EXOSC5, TNFRSF18, BSCL2, LRWD1, IFT80, PPP1R12C, ELOVL7, CCDC88C, NUP43, HNRNPU, MAP4K2, C8orf76, PINK1, DDX18, LPIN3, FRY, PTGS1, PADI2,
CYB561, COX16, LDLRAD4, SHMT2, GRAMD2A, CECR2, SLC66A3, ZFP36L2, SND1, APPL2, HAGHL, PPCDC, EI24, RPTOR, WDR5, SNX14, MIA2, SSH2, NFE2L3, NIN, SLC25A39, TMEM156, CEP57L1, CCNI, WDR12,
SLC38A2, CD93, YPEL1, SLC25A16, PPP2R5C, PRKDC, TEX14, SCAI, PTPRO, IFNGR1, SEC22C, IVD, TIGD2, MTMR1, MDH1, LEPR, MYO5A, MANBA, CXCR2, CGNL1, RNF166, OGT, TCP11L2, MAP3K14, ADGRG3,
GLRX3, PCK2, NANOS1, NREP, TRIM28, BCAS2, PRPS1, PPP1R14A, IMPDH2, BAG4, RPS6KA1, PIK3CG, VOPP1, GPAM, LGMN, KLHDC2, ITGA1, TADA1, SCAMP5, RCOR2, SPTSSA, EPB41, CLUH, WDR77, PPP1R16B,
IKZF2, GPR160, KLC4, TNRC6B, SSBP1, CYP27A1, SIVA1, LAMTOR4, AGAP2, SLC13A2, SLC66A2, CBR3, BCAT2, EBPL, KIF13A, SMCHD1, FEZF2, PACC1, PLEKHM1, SESN3, SBK1, HAAO, LAMTOR2, ILF2, VMAC,
ATRAID, NCOR2, SP1, STX17, LCN8, DENND2A, TACO1, MAPRE3, P4HB, KLF9, RNF187, CDC7, SOBP, TSC22D3, RAB44, GMPR, ANKRD11, NEDD1, PLPP2, TMX4, ERLIN1, GSDME, PARP6, SUSD3, TMEM168,
ARHGAP18, PPT1, MAP3K1, COPRS, AP5S1, TEX10, GREB1L, XPR1, KITLG, TNS4, DPEP3, SLC22A15, CD200R1, SYT11, CIRSR, MARCHF2, TPK1, FBXO31, IFNLR1, TDP2, MTR, G0S2, CCSAP, ADPGK, CLEC5A,
CLDN10, DPYSL5, MPI, PHF14, PKDCC, PNRC2, ARHGEF4, BBS7, RDX, PRKAR2B, BRIP1, ABHD18, TAF4B, MMGT1, GFOD1, FUCA1, VRK1, PDRG1, RPF1, VMA22, ZNRF2, GALNT1, UBR1, FADS1, RELT,
GOT2, POLR3GL, EXOSC8, TSR1, UNC5B, CAPN15, EXOC4, SLC19A2, AVPR2, ACBD5, RAB11FIP5, BORA, HGFAC, NICN1, RERE, B3GNT7, PSMG1, PRODH, TMEM64, LPGAT1, SLX1A, PPA2, NUP155, RALBP1, TCEA2,
TAF1D, TNFRSF4, GNE, FYB2, MGST3, ANKH, SURF1, MAP4K1, ALDH16A1, NOB1, OSBPL2, CRAT, SUV39H1, TRIO, ZNF397, GPR137B, CARD10, PLCB2, CFAP418, ALDH18A1, PCNT, PDE3B, RAB11FIP4, VIPR1, ANKRD44,
PALS2, DTWD2, POU4F1, MNT, XNDC1N, H2AX, VHL, DUSP7, NEDD4, SIGIRR, YAE1, PSEN2, CNMD, ZYG11B, SIRT3, HADH, CCNG1, RASGEF1A, HMGB3, ZHX1, ALOX5, SPHK1, RNASE12, SLC38A9, CYB5R1,
VGLL4, ESR1, SNX24, UTP20, GPR155, TCTN3, SFXN3, YLPM1, URB1, ZNF445, HNRNPLL, ATP11B, TMEM191C, PLEKHG3, CPEB1, IL18RAP, C5orf34, SULF2, RMND5A, SRPK2, DENND4A, FTSJ3, HABP4, MYRF, MEIS1,
L3HYPDH, CCPG1, SMC2, METAP1D, RAD50, YPEL3, TRIP12, GALC, PTP4A3, EIF2A, ENDOG, TTPA, CEP128, GPR55, CPSF1, SOCS4, LMTK1, ACOX3, MIDEAS, MSH2, METTL26, STK26, FRAT1, VDR, PLET1,
TRUB1, NDUFB5, ABHD4, KDM5A, ZSCAN12, ARPC5L, MAPK3, BCL2, OSGEP, CYSLTR1, ATP2B1, NANP, RNF169, TMEM17, TNS1, HMGB1, ALDH9A1, SLC43A2, LSR, ZNF706, CLN6, MAP3K2, CBX8, ZNF770, CDK2,
AKR7A2, ZNF644, LRR1, RPS6KA5, RASGRP4, DNAJC12, SEC31B, DNAJB13, ZXDC, NR1D2, CD244, ALDH2, ARHGAP4, FAM168A, VKORC1L1, MMP23B, NIPAL3, SDF2L1, PKD1, OTULINL, RGS2, KCNK13, ZC3H8, RBFA, TXNDC15,
ST6GAL1, LGI4, ZDHHC3, JMJD1C, BZW2, CSGALNACT2, ZNF263, MLEC, IRAK1, SCEL, RERG, NR2C2AP, SLC17A5, HIGD2A, FAF1, NDUFS7, PARP1, TRH, KIAA0930, PUSL1, WDR76, ARSK, DNAJC18, SCML4, C5orf24,
GNPDA1, ITCH, KDM7A, CEP78, CDK20, PLEKHG5, ZNF367, CRTC3, SCAPER, RPL3L, PTGR2, ADD3, SLC1A4, PACSIN1, CBX7, SETD7, MARS2, MS4A4A, RUFY2, WASHC2C, SMC6, SYNPO, CNST, AGL, UPRT,
MATR3, RRP1B, C2CD5, STK24, EIF3L, GANC, ACKR5, PGLS, TRIM65, LRRC8B, USP34, TENT2, UBFD1, ARHGAP27, AHCYL2, RAB15, NISCH, TRMT2A, CLCN3, ZNF146, FUNDC2, ACAA2, PSRC1, ADAM9, PDK4,
SPEG, BBC3, C1orf54, DOCK7, LANCL1, ASPH, ATP6V0D2, THAP12, CYB5A, HINT2, CEP97, PFKFB2, DNA2, TACC2, CHD3, MYC, RNASEL, ECHDC1, ACAP3, HARS2, SLC9A9, TMEM71, HIRIP3, CARD9, CFAP298,
SMARCA5, DEDD2, SEC63, DIRAS2, NPM1, SERAC1, PDGFA, USP1, RPS6KA3, MCRIP2, EXOSC7, MRPL33, MFNG, FRMD5, BUD23, NCAPG2, MIA3, POLD4, OLFM1, ABTB1, ELOVL5, SMC4, SDCCAG8, PGM1, EEF1A1,
ANKS3, ALS2CL, MAP4K4, FAM219B, CDAN1, KIAA1671, AGAP1, XPO4, EPM2A, ISYNA1, ABCD2, CREBRF, SORT1, METTL13, CDCA4, VPS13C, DHRS9, IARS1, SMYD3, COL15A1, NAPSA, LTB4R, INSR, BMF, EPCAM,
SMIM5, SLC26A2, HERC1, RGS12, CLCN4, PPIL4, HEATR1, RGS11, RGL2, FBXL20, NUCLEOLIN, NAT10, CFAP68, EARS2, KDSR, SPIB, MFGE8, B3GALNT2, CEP57, ARC, SLK, GINS3, FBXO21, SLC2A8, HAUS8,
GABARAPL1, HAPLN4, TMOD2, PDXK, CXCR4, MVB12B, AP1S3, ANKRD13B, SEPTIN1, RPL3, C17orf75, WDHD1, PLAU, UPF3B, TIAM2, IL6ST, SH2B3, CTNS, TBC1D31, ZSCAN26, SLC25A23, DENND11, HIPK1, HSCB, CDK4,
RNF181, EPS8, URI1, CORO6, C16orf54, MPC2, WDR91, DEK, ANKRD28, RECQL4, CRACR2B, DDHD2, MGMT, EYA3, RFX2, MGA, GNG10, ZNF326, LTA4H, SLC16A6, SUSD4, LUZP1, WDR13, TUBG1, CTNNBIP1,
EIF2AK4, RBL2, GORASP1, TSLIG3C, ULK1, ELOVL6, PHTF2, MSRB2, ADI1, RCAN3, DKC1, TP53, GFOD2, ITPR3, RRAGD, SMIM14, CCDC85B, DCAF17, PTGIR, RP9, MED22, BRCA2, KNOP1, LRRC45, FAM193B,
VKORC1, LDB1, FOXRED2, COLGALT1, PTPN22, SPTBN2, MSH6, TMEM151A, PTCHD1, MGST2, PPID, EPCIP, SLC25A45, SIGMAR1, DMXL2, PYGL, IPO7, FFAR2, JTB, ZNF317, PGLYRP1, CEBPA, MARCHF6, CRYL1, PARVG,
CRIPTO, GTPBP8, BBS9, MCM4, GATC, FOXO3, SLC16A11, CDHR3, TRAF3IP3, SERPINB12, ENO3, CAPN7, PSPH, EHBP1, NDRG4, FGD4, PRR15, PRCP, LMO2, MAN2A2, PNPLA7, AMZ1, IFI30, NDUFA6, TFRC,
DYNC2I1, NR2C2, SLC38A1, PLA2G15, GUF1, GASK1A, ATRN, RSL1D1, RPL12, FRAT2, SLC39A8, PRUNE2, MAPK14, PRKAG2, VPS26C, KANSL3, CCDC125, SGPP1, AKAP8L, TGFBR1, CYB561A3, GPSM3, MPHOSPH10, ADAM23, GPR82,
PAIP2B, LIMK1, MYCL, FKBP11, CDKAL1, ATL2, G2E3, RCBTB2, PLPBP, HOOK1, TNNI3, S100A6, KMO, PELI2, CAD, ADRB2, ABCB9, ABCD1, DDX46, AGPS, SMIM15, PRAM1, BCAP29, AFDN, GRIK3,
MPHOSPH9, LMNA, HIP1, ADGRE5, MMP19, DENND6A, DGKD, GLUL, AKAP5, IDH3G, ABCA2, NCEH1, PRP4K, TMEM184C, HMGN1, HAUS3, SLC25A15, TPRA1, DEPTOR, CLEC7A, MRI1, LAGE3, TOP2B, NAA50, RB1,
ATM, SAMTOR, SH3BGRL2, CDC123, ZBTB20, RPA1, KANK3, RSRP1, YPEL2, NOL8, AIRIM, NAPB, HNRNPR

Decreased expression (1064):
C18orf32, GPR183, AGTRAP, SURF4, PLCB3, SAMD9L, GP6, PWP1, CCDC71L, DNAJA2, CFLAR, ADPRM, TLR3, ATP13A4, PARP11, HELZ2, PSMB10, HK2, PLAC8, SUMO1, TRPC4AP, GTPBP2, PTK2B, PSMB7, DUSP2,
GIPC1, MKNK2, VCL, VAMP3, MAX, LRRC59, IL10, TBK1, CASP7, AZIN2, VCPIP1, MFSD1, PRR15L, KATNA1, PROCR, GTF2F1, BCL9, SYT17, TTC7A, ENTR1, KDM4A, IKBKE, CHST11, SIPA1L1, LCK,
CNN2, MAPK6, ITPKC, ZUP1, POU2F2, DCBLD2, ICOSLG, SELENOW, ETV6, PKP4, TBC1D13, NRROS, BST2, CCR4, CCDC184, CYBB, MACROH2A1, ILRUN, GARIN2, TNIP1, TNFRSF8, PLA1A, RBM3, GAREM2, CLU,
MDM2, RABGEF1, CIAO2B, RAB32, DLGAP4, PIM1, SMAP2, RHOA, SLC31A2, HADHA, F10, PLK2, CYCS, SHISA5, SKAP2, IFNGR2, USP4, TMEM106A, VCAM1, CD14, TXN, SMPDL3B, ITPRIPL2, XAF1, MARCHF5,
PRAG1, JADE2, NFKBIB, RILPL2, CDKN1A, KRT24, KDR, DHX58, SMIM3, UBE2M, GRINA, ACP3, RALGDS, SPPL2A, RTN4, TPI1, PPFIA3, TNNT2, PSMD10, ATF3, VDAC3, TIMP1, TAGAP, MOB3A, ARHGAP6,
DYNC1H1, THBS4, CD1D, SERPING1, ARF6, PNP, CLEC4E, PPP1R3G, EPHA4, ALPK1, PABIR1, EHD1, FGF23, EME2, RNF225, IL1A, ENPP4, HSPA8, IL33, PDPN, PLPPR3, SCRT1, XDH, FGFBP3, RAB20,
SEC23B, INPP5B, C11orf68, NAA20, FUT8, LRRC75A, RNF213, NECTIN2, TDG, UPP1, CHPT1, ZBTB7B, DSTN, ACADL, G6PD, CARHSP1, NDUFS4, IRF8, TM9SF4, PGGHG, ZFYVE26, TMA16, DENR, MAP3K8, PTX3,
GNB2, PREX1, CD72, TMEM192, FAM241A, PHC2, IL12A, SLC25A25, CSF3R, ATOSB, MED15, MMP2, ATG4D, IL21R, YWHAG, TPM4, PLIN2, THBS1, TOR1AIP2, PON3, TTC39C, FLII, SERPINE2, TOX4, PTGES,
FTH1, MBD2, SETDB2, IL13, CCDC88B, PPM1K, NUB1, HCLS1, STIP1, PLCG2, CSRP1, LARP1, EGLN3, PAFAH1B3, ADAM17, ATP6V1E1, TESK1, HP, CD47, HCK, LHX2, ZNF513, FPR2, SPECC1L, TAPBPL,
PLK3, SLC9D1, FST, NLGN2, FMNL2, DGKA, CDC42EP2, SRC, CHD4, TCOF1, NLRP3, ACP2, NMI, RAP1B, AXL, SDC4, DPF2, CMTR1, ST3GAL1, MECR, XKR8, STX8, OSBPL3, BRD2, ECE1,
HK1, ABHD17C, DTX4, PSMC2, TSSC4, LDAF1, IRF5, CHI3L1, PARP9, USP53, PSMA5, NUS1, PMPCA, STK40, RPS27A, PARP3, HAT1, IQGAP1, TNRC18, LMO4, CD274, NAA25, RNF19B, MLKL, ARG2,
SOCS3, LGALS9, CHAC2, LRRC32, UBE2Z, ZHX2, NPPC, GGA3, GPR61, PPA1, STAT1, DEDD, YWHAE, TXNRD1, IRF7, PSMC5, RIGI, ZBTB8A, ALCAM, CCDC86, ID2, GNB1, CCL2, MPP2, VPS37C,
TRPM4, ARF4, GNG12, PRMT2, TNFSF15, ITGAL, BTLA, PRKX, TGM2, SMARCE1, TMBIM4, PHLDA1, ZBTB22, ERBB2, DGKH, TXNDC17, RTRAF, CD44, PSMD8, HMGN3, MAPKBP1, FOSL2, ANKFY1, DBNL, IL1B,
OSM, TPM3, PRPF38A, DHRS11, BATF, MTDH, MORC3, ZC3HAV1, RFFL, TBC1D10B, PARP10, WHAMM, TSLIG3B, TNFSF8, KIAA0319L, ZFHX2, SERPINE1, PSMB4, TOR3A, TES, PLCL2, GPR31, PPP1R11, CD38, TARM1,
TNFAIP3, EIF6, PSMA3, STEAP4, HOOK2, LCP2, PNPLA2, VASP, MTHFD2, UBASH3B, MAP3K15, NOTCH2, IGSF6, IRAK3, CXCL16, IER2, HSD17B11, STRIP1, CAV1, RIN3, TMEM184B, FLNB, ZC3H12D, TAB2, TNF,
TMBIM6, TAP1, ISG20, ABCC5, THEMIS2, CYB5R3, CCT3, RFX5, NTRK1, MLF2, SERPINF1, GRB2, PSD4, COX17, M6PR, H3-3B, PARP12, MCTP1, SOD2, GSTO1, FRMD4A, GZMB, ZFP36, PSMB2, CTU1,
SH3KBP1, ZC3H12A, TNFSF10, TRAK1, CEMIP2, ANXA1, TRIM25, MCMBP, ANXA7, MAP2K1, PRDX5, OTUD5, ADGB, CP, ENG, RUNX3, FHL3, SH3BP2, TRIM21, INHBA, FBXW11, EAF1, GMPPB, TNFAIP6, OAS3,
YWHAH, KCTD10, FABP3, MFAP3L, IRAK2, ACTR3, MVP, RPS6KA2, SLPI, HNF1B, FGL2, HERC6, MTPN, GSR, OAF, STK10, SUSD2, CRTC2, SAMD4B, CD81, IFITM10, HAMP, CEBPB, PFN1, MYD88,
TLN1, AARS1, MTHFR, POLB, KYAT3, GNG5, EIF5A, HRC, TUBA1A, RCL1, FBXO42, MALT1, PLXND1, IER5, TAP2, UQCRFS1, SYK, SPHK2, CMPK2, HDAC1, CA13, LRRC8D, AK4, PDE6D, NONO,
FYB1, ATXN7L1, BIRC2, DENND1A, NOS2, BTG1, SNX6, CASP3, TUBB6, ST3GAL5, SBNO2, PSMD2, ATF4, LRP10, EDF1, RIOX2, PSMD12, EDN1, LCN2, CLMP, POMP, ACOT7, GADD45B, HEATR6, PALLD,
SNX10, RAB11FIP1, EML2, TPBG, SEC24B, STK39, DLL4, INTS4, PIM2, SCARF1, TOR1AIP1, KDM5C, PPP1R18, SLC4A2, SLC7A3, DERL2, CALHM6, GPR18, ZCCHC2, RND3, ACLY, BATF2, SRGN, NT5C3A, ARHGDIA,
IGF2BP1, PFKL, ACSL1, NRBP1, NFKBIA, OSGIN2, EIF4G3, SZRD1, STAT3, IL2RG, METRNL, GNAS, RNF214, ELL2, STAP1, SLC11A2, CLCN7, SPCS1, EPX, DNAJB11, FLNA, PLPP1, PRR5, ALPK2, LRP8,
CD40, NTNG2, SLC6A6, MICALL2, NHERF1, RAB12, PLS3, FAM20B, CCL22, RPS27L, CD200, LIF, CAPZB, IKBKB, IL17RD, ST7, C5orf15, UBE2Q1, DDX49, FRMD8, CYP4V2, SBDS, HSH2D, CALM1, KARS1,
SLC40A1, SLC25A22, TRIM26, ITGA5, IL6, AREL1, PSME2, SLC1A2, RABEP2, SMOX, ELP5, STX4, GCH1, HEMK1, ARF5, PMVK, FAM53C, HBEGF, IL15, STARD3NL, PGK1, PAK1IP1, DAXX, LOXL3, PHF6,
DNAJB6, PMP22, EIF4A1, FURIN, NLRC5, TICAM1, PLEK, VCAN, PPP2R1A, SMARCA4, XPNPEP1, TDRD7, MAFF, AFF1, CDC42, SNRNP35, TRAF1, ANKRD24, TMSB4X, RHOB, CHMP5, SHC1, ADPRH, TLR2, TLK2,
NIBAN2, PPFIA1, BCL3, RELA, GPR84, ANXA2, ZDHHC5, PPP2CA, SLC2A6, TREX1, SLCO3A1, MIF, PSME1, ESD, UBL5, PTAFR, ACOD1, TBC1D1, ADAMTS4, SLAMF7, CEP19, PXK, RNMT, EIF4G2, IRF9,
NPC2, USP25, SEMA7A, NCF1, FPR1, BAK1, NDRG1, PPP1CB, AMPD3, DNAJC7, ARHGAP17, F11R, MCOLN2, CCL17, PPFIBP2, NFKBIZ, SOX5, TSPO, ZDHHC2, FSCN1, ABTB2, EHD4, CCRL2, MAF, DGAT2,
TMCO6, GCK, CAPN5, PLPP3, AP1S1, CS, AK2, IQSEC2, PARP14, MEFV, CORO1B, RAB29, LRP11, ADORA2B, GAPDH, MAPKAPK2, P2RY2, ETNK2, DDA1, LAD1, CLCF1, NR4A1, SLX4IP, SCO1, RASSF4,
NFKBIE, IL20RB, H2AC25, MYL6, LSM14A, MARCO, ARF3, METAP1, IFIH1, SLC25A37, IL1RN, EDEM1, C19orf12, CLIC5, IL23A, IL10RA, JDP2, DENND3, GFI1, ARL6IP1, HADHB, INPPL1, CSF2, LACC1, CAVIN1,
HIVEP3, DLGAP3, NUDT9, PFKP, CPTP, YWHAZ, IL12B, PCDH7, TIMELESS, FAAH, PSMA2, GSDMD, STARD5, SDC3, BLNK, PSMA6, JAG1, TMCO4, PLEKHN1, PERM1, SNX17, USP18, SLC11A1, TFG, ZNFX1,
GDF15, DDX24, PLAT, HTRA4, HEATR5B, MOV10, SLC49A3, YKT6, CHMP4B, PTCH1, B2M, CIITA, UBA7, LRRC4, ATP2A3, GJA4, COL5A3, OLR1, PRR13, MOB3B, CLSTN1, LAP3, NDUFB1, NOD1, MS4A7,
HERC2, CASP8, ATP5MK, STARD3, COCH, PSMD1, ZBTB5, IFI27L2, DTX2, IER3, PPFIBP1, ARF1, IGF2BP2, ATP6V1D, MGAT1, SLC27A4, CPA3, TRIM14, RNF114, LRCH1, C11orf96, PSMA4, DDIT4, DNMT3L, TRIM56,
TAPBP, RBPJ, UFM1, PIGV, SP100, AIDA, IL18, ARPC4, IL18BP, PARP8, PRKCE, CIAPIN1, COXFA4L3, ADAR, PIM3, UBR4, MSN, GTF2B, CARMIL1, HMOX1, CLPTM1, NINJ1, EIF1AX, ADAP1, COL4A2,
EIF2AK2, RHBDL3, ARPC5, DYNC1I2, SMG7, CPD, SLC22A5, CH25H, LIPG, SERPINB2, KCTD14, TUBA1C, CFB, SCUBE3, GATAD2A, AKR1A1, FXYD1, MMP14, FAM20C, ZSWIM4, PSTPIP2, PDGFRB, IL10RB, SLC25A1, MOCS1,
PRDX1, OGFR, ARHGEF3, ARPC2, TLR1, PIK3AP1, HCAR2, CA4, EPOP, ADAM8, WSB2, RSAD2, IGSF8, TENT5A, BHLHE40, GPD2, SLC15A3, RHBDF2, AGRN, UBE2L6, DNAJA1, NCSTN, PSMB9, GLIPR2, EIF4E,
FGFR3, PDIA3, H3-3A, PLA2G4F, RAB5C, CNN3, NDEL1, KDM6B, SRPRA, P4HA1, ACTB, IL36G, RHOG, RASA4, LGALS3BP, RAPGEF2, MARK4, WARS1, SNX18, CXCL9, VASH1, EBI3, PTTG1, CFL1, RMDN3,
VEGFA, TYMS, TRIM6, MAML2, RTL5, BCL9L, RNF31, APP, SYVN1, LY6D, CCT7, EREG, EIF2S1, TNFRSF1B, GLT8D1, IL27, MARCKSL1, IFIT2, CXCR5, TSPOAP1, ACTG1, MORF4L2, ZMIZ1, ZDHHC18, TIFA,
UBA1, CHMP2A, DAPK3, TANC1, DACH1, NCF4, ZNF76, IFI35, RNF135, MACIR, NAMPT, IFNB1, SLC7A8, HDC, CITED2, CCND2, DNASE1L3, SNX4, STAT2, ATP1A1, AOAH, PCBP4, KLHL12, IFT22, RIPK2,
HK3, POP7, TENT4A, DTX3L, RNF144A, CSF1, ANXA4, ACSL5, TIMM17A, MMP13, KREMEN1, ANXA5, ZNRF1, SORBS1, RNF34, CAMK2N1, ARMCX4, WDR59, PTGS2, SLC25A12, PMEPA1, SYTL3, LSP1, JUNB, CST7,
MED28, ABRACL, ISG15, TMOD3, SEMA4A, ADORA2A, NSMAF, PDE11A, GLRX, B4GALT5, RAB8A, C5, PSMB6, SH3BP5, ALG9, PENK, ACTN1, DUSP5, UBE2S, C3orf80, EHBP1L1, PSMD11, TRIR, PTPRJ, CYTH2,
TAGLN2, HNRNPC, AKIRIN1, WDR1, MRPS6, PTPN6, TLE3, SNF8, SAMHD1, TICAM2, ZMYND15, USP12, HILPDA, CTSZ, PSMB8, ASB13, LCP1, TBCB, SAP30, PI4K2A, ITPR2, TNFAIP2, PRKAR1A, SIN3B, SHF,
TRAFD1, LY9, VTA1, IST1, MTMR14, NTMT1, STOML1, PLAAT3, PCSK7, CSF3, SVBP, ITPKB, PGS1, TOMM70, USB1, RAC2, KEAP1, RTP4, SOCS1, ARPC3, ZNF558, MX1, PDLIM4, PDZK1IP1, SPRYD7,
OSTF1, PSMC4, AQP8, AP3M2, LOX, COA5, PPP1R15B, PSMC1, CCL5, CX3CL1, IL12RB1, FAH, SLTM, SLC7A2
